Organism: Homo sapiens
Source: Enrichr library L1000 Kinase and GPCR Perturbations
Set type: genes differentially expressed after knockdown, knockout, mutation or overexpression of the named gene
Resource: https://clue.io/

Up-regulated or higher (300):
UBE2K, TTTY2, KITLG, GP6, LOC100130331, DZANK1, LCT, PHLPP2, RASA3, MYB, BRD3OS, ST3GAL1, ELP3, BLTP1, MOS, LENEP, CCR4, ACSBG1, APOL1, ZNF576, MED13L, FLT1, ARHGAP6, ETV1, ELOVL6,
GATA3, TAT, MUSK, APOBR, SETX, URB1, RNF31, CTNNA3, COX10, RBP4, GNAO1, C9ORF38, SMAD4, CCT8L2, PDE6D, USP34, FUT5, GNG7, SLC25A3, CCNG2, NRP2, CAMK2B, VAV1, LILRB3, SYF2,
MFNG, ZBTB25, SIVA1, LRP1B, LYRM9, DCT, FOXL1, CD101, ENTPD7, DYRK1A, QSER1, RIGI, FUT9, GLT8D1, COMT, SNRNP35, SLC7A10, SIRPB1, WAPL, ANKRD26, C5, MAGEL2, RIF1, PI15, GABRA5,
ECE1, GLUD1, RPL13, TSPO2, FLJ20712, LOC100507164, DYM, CTAGE1, KCNIP2, BTRC, KDM5A, BCAS4, ZNF492, DRICH1, AKAP5, GRK6, CCR7, TAF6, APIP, ELK4, RAP2B, KNL1, MARCHF5, BCAP29, KIF16B,
CREM, NT5M, DKFZP434C153, YBX2, PTEN, IFNB1, CLXN, ADGRB2, LRTM1, CRIP1, STK10, ACTA2, GSTO1, BCL3, MYEF2, FLJ11292, AGRP, CADM4, ITGB1, ZNF287, PTPRB, IFI16, PICALM, PRKAR1B, SYN2,
PRKG2, IFNA6, RAD50, EIF1AY, SLC24A1, TAC3, HOXD9, HS2ST1, OR52A1, ADARB2, FAIM2, MEIS3P1, EIF2S2, SLC1A4, PRKAA2, FAM13C, AKAP6, MINDY3, FBXO22, PIPOX, PLCB2, PFDN4, PSMD2, PSME2, SLC5A7,
TPT1, TIMM50, LINC01565, MORC2, FAM131B, KIAA1549L, BCAN, ACKR5, FOXB1, RSPH14, TEC, TNMD, SOS2, ERCC1, PKN2, IFT140, SARDH, ZFP2, HAUS7, RIMS2, ACOT11, NPHP1, OR7C1, PTPRN2, ZC3H7B,
TCAF1, PILRA, LARP7, RNF113A, PHGDH, DDR1-DT, GFOD1, CIRSR, MGAT4A, SHMT2, TMED10, LOC284244, PSG5, RPS20, PER3, MX1, ACTN2, DOP1A, RHOB, DLGAP1, NAA40, RPS10, FAM120C, LOC257152, CHRNB4,
ZNHIT2, PNO1, SRPK2, CYP7B1, SFI1, KIT, MEF2A, CHML, CYP11A1, ATXN3, PPP1R3D, EEF1B2, UGT2A3, TAP2, TWF1, CSF3, TNNI3K, QTGAL, RARB, KEAP1, TCL6, TTLL5, PCDHGA8, SCN3B, CROCC,
CLEC16A, TBR1, TBX4, RPL9, RUNX3, AP3S2, MGA, IL12RB2, MTRF1, P2RY6, VPS53, MC2R, IGFBP3, UBE2O, TSHZ2, ACKR2, SLC5A4, CEACAM8, OAS2, SLC66A2, TMEM267, EFNA2, CLMN, ZNF277, PREX2,
CHST10, HOXA7, SLC2A9, MTPAP, RNFT1, BTN2A3P, OSGIN2, ZNF175, TNIP3, SMR3A, MYCT1, RPL23AP7, HERC2P3, KDM5D, ADH7, CIB2, NDST1, GPD2, PPEF1, IL17A, CCDC33, IQGAP1, CEP290, LILRA1, CNTNAP3B,
PEX16, WASL, MEP1B, ATAD2B, IFNA1, WIF1, PDCL, PRKG1, CDH9, PPARG, EDRF1, RPS3A, NCOA1, RPS4Y1, ZNF518A, FLJ13224, SOX2, CLCN5, KAT7, TRIM28, MOSPD2, PSPC1, LOC57399, SIM1, MTMR9

Down-regulated or lower (300):
BIRC5, TRPA1, CYP2U1, CNPY2, GUCA1B, EIF4G2, CCL22, GNAT3, IRF5, CREG1, OMD, TMPRSS11E, TES, TMEM109, OR7A17, OR3A2, NSUN5, SMARCA1, SLC9A3, POU6F1, SIN3B, CAPN10, CD1D, GRIN2B, LOC440792,
ZNF358, GINS4, WDR91, GRIN2C, MRPS15, MIOS, AGRN, MROH9, UBXN4, PRIM1, PBOV1, PRPF38B, DGKE, ANP32CP, OR2F1, NUCKS1, ITFG1, SF3A3, KRT8, SLC39A4, SEPHS1, NEU2, MBL1P, CALY, LRRC41,
GSTCD, RECQL5, P4HA2, NAA35, GRTP1, HDAC3, MUC13, AHDC1, KIF15, MADCAM1, FLJ11710, TEDAR, PRKACG, LOC100506168, SERPINA6, PLXNA1, FOXE3, VPS45, CDKN2B, PLAU, PCYT2, LLGL2, CPNE6, DAO, TUBA4A,
RELB, KLK12, CAPZB, MAFK, FGF8, KDM4C, ELP1, B4GALNT1, TROAP, SCGB2A1, QRICH1, PLEKHM1, TTI2, PCDHB11, MARK3, ATP5F1C, HTRA2, BECN1, SERGEF, PNLIP, LCE2B, DNM1, MZF1, RNF17, SLC5A1,
INSL6, SCGB1D2, RIPPLY3, GDAP1L1, STUB1, ITPR3, ARNT2, NDUFB7, ZNF124, GJB3, RPN1, TEKT2, PEX1, EFNA5, VANGL1, POU5F1P3, OR5I1, THTPA, CMC4, NEO1, KRT85, C1orf50, ENTR1, GNAT1, MTCH2,
LINC00312, TSPAN15, ASAP3, TSSK1B, GLMN, C14ORF56, UBL4A, CCAR2, RBM34, IST1, LOC399491, GRHPR, NCLN, MT2A, CRCP, CEP170B, NIN, ARHGEF10, PSPN, UNC5B, APOM, KCNH1, WNT2B, CAPN15, SLC66A3,
MUS81, KRT37, SLC2A6, TCF25, PHKG2, YEATS4, TTLL3, ADAMTSL4, HTR6, RBMX2, MS4A5, TRGV5, HMGB3P1, DNALI1, KCNQ2, TMEM187, LARGE1, NCAPD3, CFAP410, LOC440434, POLQ, DDAH1, PLOD3, VCL, TAF9,
COLQ, ZSCAN32, TBC1D2, SPRY4, NCAPG2, RAB40AL, VIM, PLCD1, CD3G, OLA1, PHF1, DBNDD1, TSR3, ACBD4, FGF3, SF3B1, CDCA8, MRPL48, SMAD6, ZNF24, APC2, DVL3, PAX1, HGSNAT, STT3A,
ADAM8, LMBRD1, PFN1, HTR7, YY2, CNGB1, UBE3A, AQP2, HAO2, CACNA1B, LSS, KMT2D, GRM1, L3MBTL1, TBC1D10B, IGLV3-19, TMEM238L, KRT32, MAP3K9, AMACR, GP1BB, ATP2A1, PPP2R1A, BAIAP2L2, PAK4,
DUSP3, MAP6D1, IGHV5-78, TPI1, CCNL2, ESR2, FGF16, PCYT1A, SLC20A2, ARMC9, CENPT, PCYT1B, IKZF4, DNAH9, MGAT5, EMC9, VSX1, TEX13A, RPS6KA6, PABPN1, CDC7, KRTAP5-9, KPNA3, LGSN, NUAK1,
ZNF839, LOC220077, C6orf47, COG4, DENND2A, WRAP53, FGF22, H1-1, ITGAE, NME1, ANKRD40CL, NDE1, TCP11, SCLY, SMO, MPP3, DPH2, CAMK2G, SH3PXD2A, NGB, PPP3CB, BDKRB1, KCTD2, RASSF7, SUZ12,
ASB1, ATP2C1, DUS2, MEAK7, CCL27, CCDC28B, PHLDB1, SRSF4, PCDH8, GGA3, TP73, DCUN1D4, GPS2, CENPB, ARAF, ATP5F1B, CHRD, MLXIPL, OPRL1, SETD6, PIGQ, PRMT7, FDPS, LMNA, MTMR1

Set: PHKG2 knockdown 96h HA1E
